# CPC001 HA1E 24H-rimcazole dihydrochloride-10.0

Organism: Homo sapiens
Source: Enrichr library LINCS L1000 Chem Pert
Set type: genes differentially expressed after treatment with a drug or compound
Resource: https://clue.io/

Up-regulated or higher (87):
- ABCE1 (ATP binding cassette subfamily E member 1)
- CLASP2 (cytoplasmic linker associated protein 2)
- GMNN (geminin DNA replication inhibitor)
- FBLN1 (fibulin 1)
- DNAJC9 (DnaJ heat shock protein family (Hsp40) member C9)
- BAHD1 (bromo adjacent homology domain containing 1)
- ZNF813 (zinc finger protein 813)
- CDS2 (CDP-diacylglycerol synthase 2)
- DGCR8 (DGCR8 microprocessor complex subunit)
- PTPRF (protein tyrosine phosphatase receptor type F)
- AKT3 (AKT serine/threonine kinase 3)
- PMAIP1 (phorbol-12-myristate-13-acetate-induced protein 1)
- DLGAP1 (DLG associated protein 1)
- APOE (apolipoprotein E)
- CIZ1 (CDKN1A interacting zinc finger protein 1)
- HLA-DRA (major histocompatibility complex, class II, DR alpha)
- ATXN2L (ataxin 2 like)
- CDK2 (cyclin dependent kinase 2)
- GP9 (glycoprotein IX platelet)
- KBTBD11 (kelch repeat and BTB domain containing 11)
- CFAP45 (cilia and flagella associated protein 45)
- COPS8 (COP9 signalosome subunit 8)
- CCL5 (C-C motif chemokine ligand 5)
- CHRDL1 (chordin like 1)
- ASAP3 (ArfGAP with SH3 domain, ankyrin repeat and PH domain 3)
- CBFA2T2 (CBFA2/RUNX1 partner transcriptional co-repressor 2)
- AVIL (advillin)
- SMC1A (structural maintenance of chromosomes 1A)
- STK10 (serine/threonine kinase 10)
- HTR5A (5-hydroxytryptamine receptor 5A)
- OPRM1 (opioid receptor mu 1)
- CA12 (carbonic anhydrase 12)
- QPCTL (glutaminyl-peptide cyclotransferase like)
- SLC26A1 (solute carrier family 26 member 1)
- ALDH9A1 (aldehyde dehydrogenase 9 family member A1)
- ARIH1 (ariadne RBR E3 ubiquitin protein ligase 1)
- LAMB4 (laminin subunit beta 4)
- DPT (dermatopontin)
- DSG2 (desmoglein 2)
- BATF (basic leucine zipper ATF-like transcription factor)
- NOTCH1 (notch receptor 1)
- CLPX (caseinolytic mitochondrial matrix peptidase chaperone subunit X)
- CLTA (clathrin light chain A)
- SLC39A4 (solute carrier family 39 member 4)
- APMAP (adipocyte plasma membrane associated protein)
- MSH6 (mutS homolog 6)
- CAPZA2 (capping actin protein of muscle Z-line subunit alpha 2)
- ALDH1L1 (aldehyde dehydrogenase 1 family member L1)
- CTRB2 (chymotrypsinogen B2)
- EP400 (E1A binding protein p400)
- IL16 (interleukin 16)
- H2BC8 (H2B clustered histone 8)
- CDC14B (cell division cycle 14B)
- BCLAF1 (BCL2 associated transcription factor 1)
- CCL8 (C-C motif chemokine ligand 8)
- DLGAP4 (DLG associated protein 4)
- ACOX1 (acyl-CoA oxidase 1)
- DNASE1L2 (deoxyribonuclease 1 like 2)
- FGFR2 (fibroblast growth factor receptor 2)
- TMEM230 (transmembrane protein 230)
- CRK (CRK proto-oncogene, adaptor protein)
- RPL39L (ribosomal protein L39 like)
- CRB1 (crumbs cell polarity complex component 1)
- APOOL (apolipoprotein O like)
- NAXD (NAD(P)HX dehydratase)
- DYRK2 (dual specificity tyrosine phosphorylation regulated kinase 2)
- CACYBP (calcyclin binding protein)
- ABL1 (ABL proto-oncogene 1, non-receptor tyrosine kinase)
- ASB6 (ankyrin repeat and SOCS box containing 6)
- GZMH (granzyme H)
- ARHGAP28 (Rho GTPase activating protein 28)
- GNB5 (G protein subunit beta 5)
- CCND3 (cyclin D3)
- ETS2 (ETS proto-oncogene 2, transcription factor)
- ELP4 (elongator acetyltransferase complex subunit 4)
- TMEM50A (transmembrane protein 50A)
- FRS2 (fibroblast growth factor receptor substrate 2)
- PGM1 (phosphoglucomutase 1)
- CDK13 (cyclin dependent kinase 13)
- CD58 (CD58 molecule)
- ARID3B (AT-rich interaction domain 3B)
- ABI2 (abl interactor 2)
- CTSE (cathepsin E)
- ASF1B (anti-silencing function 1B histone chaperone)
- ENPP1 (ectonucleotide pyrophosphatase/phosphodiesterase 1)
- LMX1B (LIM homeobox transcription factor 1 beta)
- ARHGAP25 (Rho GTPase activating protein 25)

Down-regulated or lower (20):
- ADCY2 (adenylate cyclase 2)
- ALMS1 (ALMS1 centrosome and basal body associated protein)
- ATG13 (autophagy related 13)
- BBS9 (Bardet-Biedl syndrome 9)
- BICC1 (BicC family RNA binding protein 1)
- CASP1 (caspase 1)
- CBLB (Cbl proto-oncogene B)
- CLCNKB (chloride voltage-gated channel Kb)
- CLDN7 (claudin 7)
- DNAH17 (dynein axonemal heavy chain 17)
- DNAJC12 (DnaJ heat shock protein family (Hsp40) member C12)
- DVL1 (dishevelled segment polarity protein 1)
- FLJ42627 (uncharacterized LOC645644)
- ITGA8 (integrin subunit alpha 8)
- ITGB3BP (integrin subunit beta 3 binding protein)
- KCTD5 (potassium channel tetramerization domain containing 5)
- TAFAZZIN (tafazzin, phospholipid-lysophospholipid transacylase)
- WASHC3 (WASH complex subunit 3)
- XBP1 (X-box binding protein 1)
- ZNF83 (zinc finger protein 83)
